Gene list: genistein-6994
Species: Homo sapiens
Database: Harmonizome dataset CMAP Signatures of Differentially Expressed Genes for Small Molecules
Set type: small molecule perturbation
Association: gene-small molecule associations by differential expression of gene following small molecule perturbation
Measurement: gene expression by microarray

Increased expression (98):
- COQ8B (coenzyme Q8B)
- SIM2 (SIM bHLH transcription factor 2)
- CRYBG3 (crystallin beta-gamma domain containing 3)
- EGR3 (early growth response 3)
- HIPK2 (homeodomain interacting protein kinase 2)
- ASPH (aspartate beta-hydroxylase)
- MED28 (mediator complex subunit 28)
- TMT1A (thiol methyltransferase 1A)
- PDAP1 (PDGFA associated protein 1)
- BCL11B (BCL11 transcription factor B)
- ENTREP1 (endosomal transmembrane epsin interactor 1)
- NFX1 (nuclear transcription factor, X-box binding 1)
- TOP3A (DNA topoisomerase III alpha)
- PLCB1 (phospholipase C beta 1)
- H2AC17 (H2A clustered histone 17)
- MUSK (muscle associated receptor tyrosine kinase)
- GAS6 (growth arrest specific 6)
- NAB1 (NGFI-A binding protein 1)
- NUMA1 (nuclear mitotic apparatus protein 1)
- HDLBP (high density lipoprotein binding protein)
- ALDH7A1 (aldehyde dehydrogenase 7 family member A1)
- FAM13C (family with sequence similarity 13 member C)
- ESRRA (estrogen related receptor alpha)
- ASPHD1 (aspartate beta-hydroxylase domain containing 1)
- ZKSCAN5 (zinc finger with KRAB and SCAN domains 5)
- NACA2 (nascent polypeptide associated complex subunit alpha 2)
- RGS2 (regulator of G protein signaling 2)
- LRRFIP1 (LRR binding FLII interacting protein 1)
- PLCG1 (phospholipase C gamma 1)
- SLK (STE20 like kinase)
- MAST3 (microtubule associated serine/threonine kinase 3)
- GATA4 (GATA binding protein 4)
- RPGR (retinitis pigmentosa GTPase regulator)
- FYB1 (FYN binding protein 1)
- CTSS (cathepsin S)
- TASL (TLR adaptor interacting with endolysosomal SLC15A4)
- FGFR1 (fibroblast growth factor receptor 1)
- S100A11 (S100 calcium binding protein A11)
- CAMTA1 (calmodulin binding transcription activator 1)
- MAP3K1 (mitogen-activated protein kinase kinase kinase 1)
- LOXL3 (lysyl oxidase like 3)
- IGHM (immunoglobulin heavy constant mu)
- ZNF783 (zinc finger protein 783)
- TNK2 (tyrosine kinase non receptor 2)
- DOK1 (docking protein 1)
- ZBTB39 (zinc finger and BTB domain containing 39)
- MAPK7 (mitogen-activated protein kinase 7)
- TAOK1 (TAO kinase 1)
- GJB3 (gap junction protein beta 3)
- IPO5 (importin 5)
- AUTS2 (activator of transcription and developmental regulator AUTS2)
- USP7 (ubiquitin specific peptidase 7)
- SFI1 (SFI1 centrin binding protein)
- MYO10 (myosin X)
- MAPT (microtubule associated protein tau)
- PLCH1 (phospholipase C eta 1)
- ALDH3B1 (aldehyde dehydrogenase 3 family member B1)
- COL8A1 (collagen type VIII alpha 1 chain)
- QTMAN (queuosine-tRNA mannosyltransferase)
- CYLC1 (cylicin 1)
- BDKRB1 (bradykinin receptor B1)
- NECAB2 (N-terminal EF-hand calcium binding protein 2)
- SEMA3B (semaphorin 3B)
- RARA (retinoic acid receptor alpha)
- PTPN2 (protein tyrosine phosphatase non-receptor type 2)
- ACADS (acyl-CoA dehydrogenase short chain)
- FER (FER tyrosine kinase)
- CD53 (CD53 molecule)
- SLC35C1 (solute carrier family 35 member C1)
- APLP1 (amyloid beta precursor like protein 1)
- WFDC2 (WAP four-disulfide core domain 2)
- FLJ11292
- MCOLN1 (mucolipin TRP cation channel 1)
- MED12 (mediator complex subunit 12)
- SERPINB9 (serpin family B member 9)
- SLC12A4 (solute carrier family 12 member 4)
- SFTPB (surfactant protein B)
- B4GALT6 (beta-1,4-galactosyltransferase 6)
- PMEL (premelanosome protein)
- SAMD9 (sterile alpha motif domain containing 9)
- ZNF202 (zinc finger protein 202)
- KYAT1 (kynurenine aminotransferase 1)
- KLHL22 (kelch like family member 22)
- ZSCAN32 (zinc finger and SCAN domain containing 32)
- KCNAB1 (potassium voltage-gated channel subfamily A regulatory beta subunit 1)
- SLC12A6 (solute carrier family 12 member 6)
- TNFRSF11A (TNF receptor superfamily member 11a)
- GLRX (glutaredoxin)
- MPP2 (MAGUK p55 scaffold protein 2)
- KRT19P2 (keratin 19 pseudogene 2)
- MAPK8 (mitogen-activated protein kinase 8)
- BPY2 (basic charge Y-linked 2)
- MTMR3 (myotubularin related protein 3)
- DNAJC28 (DnaJ heat shock protein family (Hsp40) member C28)
- RRAGB (Ras related GTP binding B)
- MTM1 (myotubularin 1)
- TTLL1 (TTL family tubulin polyglutamylase complex subunit L1)
- SLC23A2 (solute carrier family 23 member 2)

Decreased expression (100):
BRAF, KCNF1, MAGEF1, ACADSB, NCAM2, LZTR1, XRCC3, CCT6B, DCLRE1A, ST3GAL5, ZDHHC18, WDR62, FCHSD2, ASH1L, H2AC14, ZNF350, INPPL1, URM1, LOC257152, LRP5, APOD, NEK11, GPATCH2L, ZNF552, CLSPN,
SLC9A1, RNF31, MTNAP1, RPS6KA4, CHST11, RCOR3, KLF2, ARNT2, RWDD3, CTSV, CSTA, B4GALNT1, FHIP2B, ARHGDIB, ZNF282, BCORL1, SPHK1, GPX2, AKAP12, TBC1D17, PLD2, IFT22, SMARCB1, ZNF75D, BCL9,
GPRASP3, LAMA3, SCN1B, SP140L, RIPOR1, ZNF276, PKN1, POLR2J2, ALOX12P2, PTPN9, DCAF13, NDUFAF7, RTL10, PACSIN3, SMPD2, TNFSF13, SIDT1, NAB2, STK25, ZNF324, RHPN1-AS1, SP1, MTA2, MYBBP1A, PHF21A,
RPL13P5, STAG3L4, ABCC4, IFT140, CLN8, ATAD5, CYP1A1, TEAD3, LRFN3, POMT1, MFHAS1, DVL1, B4GALT2, PGP, CHAC1, PRKRIP1, WDR76, JMJD4, DYRK3, DCAF17, FUT1, PPP1R3C, AXIN1, CNNM4, SMPDL3B
